Organism: Homo sapiens
Source: Harmonizome dataset CM4AI KOLF21J CRISPRi Gene Perturbation Atlas
Set type: gene perturbation
Association: gene-gene perturbation associations by differential expression of gene A following perturbation of gene B
Measurement: gene expression by RNA-seq

Increased expression (229):
KISS1, PTP4A1, S100A2, LOXL4, SIM2, MYCT1, SI, CELF6, RP1, WNT3A, SLC22A25, NOS3, CHAD, PAX8, EPOP, CTXND1, CATSPERZ, SPATA46, SPATA31H1, BFSP2, CLXN, CCN5, MUC20, TNFSF15, PCDHB1,
GRXCR1, GUCA1C, CFHR4, IZUMO3, TMEM176B, COX4I2, ELF4, SPAM1, SDR9C7, JOSD2, PRSS41, AZGP1, EPB42, S100A1, SPINK14, TEX19, OXT, CPLX4, CYP7A1, THEMIS, OR56A5, CRX, KCNE1, C9orf72, UCP1,
OR2J2, PAX6, SLC30A4, OPRL1, OR1L6, HCRTR2, C16orf82, KIAA1755, HHEX, CIMIP7, GPR35, FFAR1, TMIGD1, SPRR2A, PDC, COXFA4L2, TMPRSS6, IFIT1B, ASB5, RAG1, GBP4, LINC02268, NOTCH2NLB, H3-7, H2AC1,
CALHM5, PLAAT2, DEPP1, CCN3, ALPG, BDKRB2, GRAP, SPATA22, EXOC3L4, SLC12A3, PRR18, AGT, WNT11, NXPE2, PANX3, PCDHA2, ACTL10, TSPO2, GTSF1, IMPG2, SELL, C15orf62, HTR3C, F5, LTF,
ACE2, PABPC1L2A, PLD4, DNMT3L, KLHL6, LRRC43, KCNK9, TESPA1, HSD17B13, DGCR6, CALHM3, TRADD, SPINK9, AKNAD1, FNDC8, GAL3ST2, PCDHGB2, ABCA10, CARD9, TMIGD2, ARL11, PRSS56, CIDEA, LRRC32, SLC25A31,
VAX2, HKDC1, CLEC4D, POU2AF1, NKX6-3, GPR142, KLHDC1, KCNA5, ADAM18, WNT4, CXorf58, SYT5, DMRTB1, MOBP, NCR3, TMEM31, KCNN4, MS4A8, TEKT1, CHI3L2, THBD, NTN5, SYNGR4, OR14J1, NT5C1A,
OR9Q1, POPDC2, TMEM45B, CIB4, ZC2HC1B, PSD4, THEM5, PSMA8, TMEM156, ASCL1, GALNT5, TMPRSS13, CYP3A43, FRMPD1, TGM5, OXER1, GHRH, SGCA, STAP2, OR10G4, ABCA13, VTCN1, ADGRF5, SNAI2, DHRS9,
OR5A1, PSORS1C1, BOLA2, KCNH3, SLC17A7, SLC33A2, MAFB, TTC21A, FBXO3, MAP3K11, CEACAM1, PLEKHH3, DUSP12, ANKS6, RPL36AL, PRSS27, SSUH2, FAM20C, BSG, BCL9L, SFT2D3, ZNF491, RAD51AP2, KLK4, ASGR2,
SLC22A8, CDK2AP2, CRACDL, MYEF2, B3GAT3, RRAGC, DGAT1, PER1, PPCDC, IMMT, TMC7, TRDMT1, SRRM3, SLC14A1, RORA, ZNF223, CNTNAP5, QSER1, ZDHHC17, TIMP2, KEAP1, TCEAL8, KIF1A, NAXD, GUF1,
PHLPP2, CNNM3, ADA2, CDH24

Decreased expression (89):
MDH1B, RPL10A, TNFRSF1B, KCNK7, PABPC1, CCR9, PIWIL1, IL12A, ADIRF, PDE6A, CD8A, NEU1, TRPV6, IL17D, B3GALT2, MS4A15, SYCE3, SLA2, GLIPR1L2, DNAI7, NUP62, TMEM272, CCL25, OCM, ITGA10,
SPATA45, UPK1B, LRRC73, KCNF1, CDH10, TSPAN11, VRK2, WDHD1, GNE, DNAJA3, NCBP3, FHOD3, STK32C, SNX5, RPF1, DRAM2, ZNF607, PTAR1, CD47, NPPC, RBM20, SPATC1, H4C2, SLC7A3, CPEB3,
KANK3, MOK, PCDH11X, GINS2, ZKSCAN8, ZNF613, DYRK4, CSRP2, ZNF766, MAPK10, TEKT3, ATG9B, PABPC4L, SPPL2B, SMIM47, WNT5A, TRMT2B, PIAS2, RTTN, MSR1, ALG11, VGLL3, C11orf52, ZC4H2, RPP30,
OGA, NKAP, SRP19, AP3M1, METTL2A, POMGNT1, GABRG3, TYW1B, ZNF569, RPL9, PIH1D1, CCDC137, ENPP1, LEFTY2

Gene set: ACSS2
acyl-CoA synthetase short-chain family member 2. This gene encodes a cytosolic enzyme that catalyzes the activation of acetate for use in lipid synthesis and energy generation. The protein acts as a monomer and produces acetyl-CoA from acetate in a reaction that requires ATP. Expression of this gene is regulated by sterol regulatory element-binding proteins, transcription factors that activate genes required for the synthesis of cholesterol and unsaturated fatty acids. Alternative splicing results in multiple transcript variants. [provided by RefSeq, Jul 2009] (NCBI Entrez Gene Database, 55902)
